Set: 15d chlormezanone
Species: Rattus norvegicus
Database: Enrichr library TG GATES 2020
Set type: genes differentially expressed in rat or human cells and tissues after a compound
Resource: https://toxico.nibiohn.go.jp/english/

Genes (244):
Cdc25b, Cyp2c6, Glrx2, Acot9, Dusp6, Malsu1, Zpr1, Akr1b1, Hmox1, Abhd5, Ddc, Ugt2b34, Sgcb, Cldn10, Cish, LOC100912449, Cryl1, Nedd9, Gstt1, Sgpl1, Slc48a1, Serf1, Ramac, Arpc4, Pdk1,
Nr0b2, Adgrg2, Tmem247, Plin3, Noct, Slco1a4, Dap, Tsc22d1, Emp1, Corin, Incenp, S100a9, Twnk, Sik2, Ephx1, Cyfip2, Alox15, Igf2bp3, Ca2, Pcsk6, Icam1, Tstd1, Ca3, Snx10, Atp9a,
Tk1, Copz2, Akr7a3, Lgsn, Cystm1, Ubac1, Aldh1a1, LOC100910558, Mgst2, Popdc2, Dact2, Resp18, Reep5, Pelo, App, Zfp878, Dhrs7, Atp5if1, Rexo2, Cyp1a1, Olr59, Mtrf1l, Drgx, Sri, Mcm10,
Emc9, Por, Cavin3, Pmvk, Nt5e, Reep6, Mgll, Metap1d, Ldhd, Fkbp8, Zfp385b, Slco1a6, Rgs3, Slc24a4, Anxa7, Ccdc125, Pla2g12a, Asah1, Pparg, Tent4a, Gstp1, Nqo1, NUDT10, Rhpn2, Ptgfrn,
Alas2, LOC102548472, Ybx3, Eeig2, Zwint, Nprl2, Sult2a6, Tmem50b, Hibch, Cimap1b, Me1, Papss2, LOC102546992, Cyp4f17, Gnmt, Tc2n, Cndp2, Dab1, Lrp5, Gstt3, Dhdds, Pak1, Gabarapl1, Gsta4, Ltbp4,
Pdk4, Tcf7l1, Cav2, Zfp354a, Hyi, Rnd3, Wsb1, Bpgm, Izumo4, Lrtm2, Pkib, Tat, S100a8, Npc2, Syngr3, Tkt, Zdhhc2, Cyp3a23-3a1, Mrps33, Hhex, Acp3, Manba, Hbb-b1, Psat1, Mif,
Tmem79, Ly6al, Rsad2, Nutf2, Slc13a4, Gadd45b, Ufl1, Mcrip2, Apobec1, Il33, Mrpl50, Gfra1, Gstm4, Snx19, Akr1b15, Ano10, Timm10b, Vsig10, Kxd1, Sesn2, Pdcl3, Kyat1, Sds, Dhrs7b, Abcc3,
Palmd, Pdia5, Pabpn1, Shank1, Nenf, Ctsd, Lyrm2, Il6st, Dtnb, Pde4b, Obp3, Ift25, Ctsz, Lmnb1, Slc35c2, Spin2b, Stac3, Mnd1, Epcam, Coq5, Rcan2, Cd276, Nampt, Casq1, Igtp,
Nox4, Ugt2b34l1, Aldoa, Ca1, Asns, Fam111a, LOC102550606, Phgdh, Ugt2a1, Bco1, LOC134484068, Rasgef1b, Lox, Gsta3, Bkgd, Agl, Nap1l1, Glyatl2, Slc34a2, Gsr, Ccdc77, Epha2, Hdhd2, Ugcg, Hmgn3,
Comtd1, Slc25a25, Cltb, Slc6a6, Mta3, Hebp2, Nadsyn1, Aldh1a7, Net1, Id4, Klf15, Ugt2b1, Ptgr1, Gatm, Adss1, Acyp1, Mplkip, Grem2, Lbp
